Organism: Homo sapiens
Source: Enrichr library LINCS L1000 Chem Pert
Set type: genes differentially expressed after treatment with a drug or compound
Resource: https://clue.io/

Up-regulated or higher (98):
- DICER1 (dicer 1, ribonuclease III)
- GOLGA1 (golgin A1)
- HAUS5 (HAUS augmin like complex subunit 5)
- NUSAP1 (nucleolar and spindle associated protein 1)
- PLXNA1 (plexin A1)
- ERG (ETS transcription factor ERG)
- NBR1 (NBR1 autophagy cargo receptor)
- HTR5A (5-hydroxytryptamine receptor 5A)
- ARHGAP35 (Rho GTPase activating protein 35)
- PSORS1C2 (psoriasis susceptibility 1 candidate 2)
- DDX28 (DEAD-box helicase 28)
- SIKE1 (suppressor of IKBKE 1)
- SLC3A2 (solute carrier family 3 member 2)
- GPD2 (glycerol-3-phosphate dehydrogenase 2)
- ZNF586 (zinc finger protein 586)
- ASGR2 (asialoglycoprotein receptor 2)
- MELK (maternal embryonic leucine zipper kinase)
- NOS3 (nitric oxide synthase 3)
- IL13RA1 (interleukin 13 receptor subunit alpha 1)
- RNASEH2A (ribonuclease H2 subunit A)
- STIMATE (STIM activating enhancer)
- PHKB (phosphorylase kinase regulatory subunit beta)
- HSP90B1 (heat shock protein 90 beta family member 1)
- KDM4A (lysine demethylase 4A)
- CASP6 (caspase 6)
- MAP7D1 (MAP7 domain containing 1)
- EPOR (erythropoietin receptor)
- CEP72 (centrosomal protein 72)
- MAPKAPK5-AS1 (MAPKAPK5 antisense RNA 1)
- FBXL12 (F-box and leucine rich repeat protein 12)
- HNRNPA3 (heterogeneous nuclear ribonucleoprotein A3)
- SLC30A10 (solute carrier family 30 member 10)
- HSD17B11 (hydroxysteroid 17-beta dehydrogenase 11)
- RFX1 (regulatory factor X1)
- RHOA (ras homolog family member A)
- EDEM2 (ER degradation enhancing alpha-mannosidase like protein 2)
- C5 (complement C5)
- HMBS (hydroxymethylbilane synthase)
- C6orf62 (chromosome 6 open reading frame 62)
- HTR3A (5-hydroxytryptamine receptor 3A)
- H4C3 (H4 clustered histone 3)
- C11orf71 (chromosome 11 open reading frame 71)
- PHGDH (phosphoglycerate dehydrogenase)
- PLXDC1 (plexin domain containing 1)
- EZH2 (enhancer of zeste 2 polycomb repressive complex 2 subunit)
- TCERG1 (transcription elongation regulator 1)
- LOX (lysyl oxidase)
- PRB1 (proline rich protein BstNI subfamily 1)
- TRPM3 (transient receptor potential cation channel subfamily M member 3)
- DYRK2 (dual specificity tyrosine phosphorylation regulated kinase 2)
- KERA (keratocan)
- FOXC2 (forkhead box C2)
- PRCP (prolylcarboxypeptidase)
- EDNRB (endothelin receptor type B)
- CTBP2 (C-terminal binding protein 2)
- TRMT5 (tRNA methyltransferase 5)
- CERS4 (ceramide synthase 4)
- UBE2C (ubiquitin conjugating enzyme E2 C)
- VWA7 (von Willebrand factor A domain containing 7)
- ANP32A (acidic nuclear phosphoprotein 32 family member A)
- ADH5 (alcohol dehydrogenase 5 (class III), chi polypeptide)
- TAF4 (TATA-box binding protein associated factor 4)
- G3BP1 (G3BP stress granule assembly factor 1)
- SNCA (synuclein alpha)
- ASRGL1 (asparaginase and isoaspartyl peptidase 1)
- PPP1R14B (protein phosphatase 1 regulatory inhibitor subunit 14B)
- COPS7A (COP9 signalosome subunit 7A)
- WASHC3 (WASH complex subunit 3)
- SSTR3 (somatostatin receptor 3)
- AP2S1 (adaptor related protein complex 2 subunit sigma 1)
- KIF5C (kinesin family member 5C)
- HMX1 (H6 family homeobox 1)
- UBQLN2 (ubiquilin 2)
- MTMR7 (myotubularin related protein 7)
- IRS4 (insulin receptor substrate 4)
- MAP2K2 (mitogen-activated protein kinase kinase 2)
- SYK (spleen associated tyrosine kinase)
- IGHM (immunoglobulin heavy constant mu)
- LILRB3 (leukocyte immunoglobulin like receptor B3)
- MEIS3P1 (Meis homeobox 3 pseudogene 1)
- CCL25 (C-C motif chemokine ligand 25)
- CYP2W1 (cytochrome P450 family 2 subfamily W member 1)
- NPRL3 (NPR3 like, GATOR1 complex subunit)
- RFPL2 (ret finger protein like 2)
- TRIM13 (tripartite motif containing 13)
- APOOL (apolipoprotein O like)
- HSPH1 (heat shock protein family H (Hsp110) member 1)
- ADSL (adenylosuccinate lyase)
- CORO1A (coronin 1A)
- ITGB5 (integrin subunit beta 5)
- PPARG (peroxisome proliferator activated receptor gamma)
- CCDC59 (coiled-coil domain containing 59)
- CHRNA9 (cholinergic receptor nicotinic alpha 9 subunit)
- NCR3 (natural cytotoxicity triggering receptor 3)
- ARID5B (AT-rich interaction domain 5B)
- MNAT1 (MNAT1 component of CDK activating kinase)
- HTR2C (5-hydroxytryptamine receptor 2C)
- RPAIN (RPA interacting protein)

Down-regulated or lower (73):
- IGFBP3 (insulin like growth factor binding protein 3)
- HEBP1 (heme binding protein 1)
- AHNAK (AHNAK nucleoprotein)
- IGHM (immunoglobulin heavy constant mu)
- ACHE (acetylcholinesterase (Yt blood group))
- CYLD (CYLD lysine 63 deubiquitinase)
- ESR1 (estrogen receptor 1)
- DNAH3 (dynein axonemal heavy chain 3)
- CDKN1C (cyclin dependent kinase inhibitor 1C)
- GAS2 (growth arrest specific 2)
- IL16 (interleukin 16)
- CAPZA2 (capping actin protein of muscle Z-line subunit alpha 2)
- CDKL3 (cyclin dependent kinase like 3)
- BBS4 (Bardet-Biedl syndrome 4)
- CD8A (CD8 subunit alpha)
- PTK2B (protein tyrosine kinase 2 beta)
- ATP5MG (ATP synthase membrane subunit g)
- ANKRD12 (ankyrin repeat domain 12)
- ERGIC3 (ERGIC and golgi 3)
- ADAMTS7 (ADAM metallopeptidase with thrombospondin type 1 motif 7)
- GZMH (granzyme H)
- DEXI (Dexi homolog)
- CASKIN2 (CASK interacting protein 2)
- DCAF8 (DDB1 and CUL4 associated factor 8)
- CHKB (choline kinase beta)
- USP14 (ubiquitin specific peptidase 14)
- RAB27A (RAB27A, member RAS oncogene family)
- PRR5 (proline rich 5)
- FYN (FYN proto-oncogene, Src family tyrosine kinase)
- ATXN7L1 (ataxin 7 like 1)
- RFX5 (regulatory factor X5)
- GABRR2 (gamma-aminobutyric acid type A receptor subunit rho2)
- CLN3 (CLN3 lysosomal/endosomal transmembrane protein, battenin)
- IQSEC3 (IQ motif and Sec7 domain ArfGEF 3)
- ITCH (itchy E3 ubiquitin protein ligase)
- DAXX (death domain associated protein)
- DNASE1L1 (deoxyribonuclease 1 like 1)
- CD81 (CD81 molecule)
- ADRA1A (adrenoceptor alpha 1A)
- CD86 (CD86 molecule)
- ALDOB (aldolase, fructose-bisphosphate B)
- OXCT1 (3-oxoacid CoA-transferase 1)
- EP300 (EP300 lysine acetyltransferase)
- COPB2 (coat protein complex I subunit beta 2)
- CHN2 (chimerin 2)
- EXOSC5 (exosome component 5)
- TLE6 (TLE family member 6, subcortical maternal complex member)
- CACNA1I (calcium voltage-gated channel subunit alpha1 I)
- ACSBG1 (acyl-CoA synthetase bubblegum family member 1)
- BNC2 (basonuclin zinc finger protein 2)
- SNHG20 (small nucleolar RNA host gene 20)
- CCL5 (C-C motif chemokine ligand 5)
- NALF2 (NALCN channel auxiliary factor 2)
- ARHGAP25 (Rho GTPase activating protein 25)
- DNAI2 (dynein axonemal intermediate chain 2)
- EGFR (epidermal growth factor receptor)
- BCKDHB (branched chain keto acid dehydrogenase E1 subunit beta)
- B3GALT1 (beta-1,3-galactosyltransferase 1)
- KIAA0753 (KIAA0753)
- AKAP13 (A-kinase anchoring protein 13)
- NPY4R (neuropeptide Y receptor Y4)
- BRD4 (bromodomain containing 4)
- GZMK (granzyme K)
- ASB4 (ankyrin repeat and SOCS box containing 4)
- HLA-DRA (major histocompatibility complex, class II, DR alpha)
- NMT1 (N-myristoyltransferase 1)
- CTRB2 (chymotrypsinogen B2)
- EHMT1 (euchromatic histone lysine methyltransferase 1)
- ARPC2 (actin related protein 2/3 complex subunit 2)
- LYRM1 (LYR motif containing 1)
- PSMG1 (proteasome assembly chaperone 1)
- GTF2E2 (general transcription factor IIE subunit 2)
- PLA2G4A (phospholipase A2 group IVA)

Gene set: CPC018 A549 6H-puromycin hydrochloride-10.0
